# BRD-K43620258_3,5-dichloro-2-hydroxy-N-(2-methoxy-5-phenylphenyl)benzenesulfonamide_NCIH596_6.0_h_80.0_um

Organism: Homo sapiens
Source: Harmonizome dataset LINCS L1000 CMAP Signatures of Differentially Expressed Genes for Small Molecules
Set type: small molecule perturbation
Association: gene-small molecule associations by differential expression of gene following small molecule perturbation
Measurement: gene expression by L1000 assay

Increased expression (130):
- 1060P11.3
- AREG (amphiregulin)
- ARHGAP29 (Rho GTPase activating protein 29)
- ATF3 (activating transcription factor 3)
- BMP2 (bone morphogenetic protein 2)
- BTG3 (BTG anti-proliferation factor 3)
- CA2 (carbonic anhydrase 2)
- CADM1 (cell adhesion molecule 1)
- CALM3 (calmodulin 3)
- CAPG (capping actin protein, gelsolin like)
- CCL20 (C-C motif chemokine ligand 20)
- CCND2 (cyclin D2)
- CD24 (CD24 molecule)
- CD55 (CD55 molecule (Cromer blood group))
- CD9 (CD9 molecule)
- CDC42EP3 (CDC42 effector protein 3)
- CEACAM6 (CEA cell adhesion molecule 6)
- CELF2 (CUGBP Elav-like family member 2)
- CEP15 (centrosomal protein 15)
- CLDN3 (claudin 3)
- CPE (carboxypeptidase E)
- CREB3L2 (cAMP responsive element binding protein 3 like 2)
- CXCL2 (C-X-C motif chemokine ligand 2)
- CXCL3 (C-X-C motif chemokine ligand 3)
- CXCL8 (C-X-C motif chemokine ligand 8)
- CYP27B1 (cytochrome P450 family 27 subfamily B member 1)
- DDX10 (DEAD-box helicase 10)
- DNAJB9 (DnaJ heat shock protein family (Hsp40) member B9)
- DST (dystonin)
- EIF2AK3 (eukaryotic translation initiation factor 2 alpha kinase 3)
- EIF5A (eukaryotic translation initiation factor 5A)
- EPAS1 (endothelial PAS domain protein 1)
- EREG (epiregulin)
- F2RL1 (F2R like trypsin receptor 1)
- FBN2 (fibrillin 2)
- FGL2 (fibrinogen like 2)
- FHL2 (four and a half LIM domains 2)
- FLRT3 (fibronectin leucine rich transmembrane protein 3)
- FOSB (FosB proto-oncogene, AP-1 transcription factor subunit)
- FOSL1 (FOS like 1, AP-1 transcription factor subunit)
- GADD45A (growth arrest and DNA damage inducible alpha)
- GAGE3
- GATA6 (GATA binding protein 6)
- GDF15 (growth differentiation factor 15)
- GNA15 (G protein subunit alpha 15)
- GOLGB1 (golgin B1)
- H1-0 (H1.0 linker histone)
- HBEGF (heparin binding EGF like growth factor)
- HOPX (HOP homeobox)
- HOXB6 (homeobox B6)
- HSPA6 (heat shock protein family A (Hsp70) member 6)
- IER3 (immediate early response 3)
- IFI27 (interferon alpha inducible protein 27)
- IFRD1 (interferon related developmental regulator 1)
- IGFBP5 (insulin like growth factor binding protein 5)
- IGHM (immunoglobulin heavy constant mu)
- IL6 (interleukin 6)
- ISG20 (interferon stimulated exonuclease gene 20)
- JAG1 (jagged canonical Notch ligand 1)
- JUN (Jun proto-oncogene, AP-1 transcription factor subunit)
- JUND (JunD proto-oncogene, AP-1 transcription factor subunit)
- KDM6A (lysine demethylase 6A)
- KLF4 (KLF transcription factor 4)
- KLF6 (KLF transcription factor 6)
- KLK5 (kallikrein related peptidase 5)
- KRT14 (keratin 14)
- KRT6B (keratin 6B)
- LDOC1 (LDOC1 regulator of NFKB signaling)
- LGALS3 (galectin 3)
- LIF (LIF interleukin 6 family cytokine)
- LMO3 (LIM domain only 3)
- MAFF (MAF bZIP transcription factor F)
- MAGEA3 (MAGE family member A3)
- MCL1 (MCL1 apoptosis regulator, BCL2 family member)
- MICAL2 (microtubule associated monooxygenase, calponin and LIM domain containing 2)
- MME (membrane metalloendopeptidase)
- MMP9 (matrix metallopeptidase 9)
- MPZL2 (myelin protein zero like 2)
- MT1E (metallothionein 1E)
- MT1G (metallothionein 1G)
- MT1H (metallothionein 1H)
- MT1HL1 (metallothionein 1H like 1)
- MT1X (metallothionein 1X)
- MX1 (MX dynamin like GTPase 1)
- MYO1D (myosin ID)
- MZB1 (marginal zone B and B1 cell specific protein)
- NDRG1 (N-myc downstream regulated 1)
- NFIL3 (nuclear factor, interleukin 3 regulated)
- NR4A2 (nuclear receptor subfamily 4 group A member 2)
- NR4A3 (nuclear receptor subfamily 4 group A member 3)
- NT5E (5'-nucleotidase ecto)
- PCK1 (phosphoenolpyruvate carboxykinase 1)
- PCLO (piccolo presynaptic cytomatrix protein)
- PELI1 (pellino E3 ubiquitin protein ligase 1)
- PER1 (period circadian regulator 1)
- PHLDA1 (pleckstrin homology like domain family A member 1)
- PHLDA2 (pleckstrin homology like domain family A member 2)
- PLCL1 (phospholipase C like 1 (inactive))
- PMM2 (phosphomannomutase 2)
- PPP1R15A (protein phosphatase 1 regulatory subunit 15A)
- PTGS2 (prostaglandin-endoperoxide synthase 2)
- PTHLH (parathyroid hormone like hormone)
- RAP1GAP2 (RAP1 GTPase activating protein 2)
- RCBTB2 (RCC1 and BTB domain containing protein 2)
- RGCC (regulator of cell cycle)
- S100A14 (S100 calcium binding protein A14)
- SAT1 (spermidine/spermine N1-acetyltransferase 1)
- SCGB1D2 (secretoglobin family 1D member 2)
- SCGB2A1 (secretoglobin family 2A member 1)
- SCGB2A2 (secretoglobin family 2A member 2)
- SFN (stratifin)
- SLC38A1 (solute carrier family 38 member 1)
- SLC5A3 (solute carrier family 5 member 3)
- SQLE (squalene epoxidase)
- TAF1D (TATA-box binding protein associated factor, RNA polymerase I subunit D)
- TFAP2A (transcription factor AP-2 alpha)
- TFPI2 (tissue factor pathway inhibitor 2)
- THBS1 (thrombospondin 1)
- TIPARP (TCDD inducible poly(ADP-ribose) polymerase)
- TPD52 (tumor protein D52)
- TRPS1 (transcriptional repressor GATA binding 1)
- TSC22D3 (TSC22 domain family member 3)
- VEGFA (vascular endothelial growth factor A)
- VNN1 (vanin 1)
- XBP1 (X-box binding protein 1)
- XIST (X inactive specific transcript)
- ZFP36 (ZFP36 zinc finger CCCH-type)
- ZNF331 (zinc finger protein 331)
- ZNF395 (zinc finger protein 395)
- ZNF91 (zinc finger protein 91)

Decreased expression (96):
- ACSL5 (acyl-CoA synthetase long chain family member 5)
- ADGRG2 (adhesion G protein-coupled receptor G2)
- AGT (angiotensinogen)
- AK1 (adenylate kinase 1)
- AKAP7 (A-kinase anchoring protein 7)
- AKR1C3 (aldo-keto reductase family 1 member C3)
- ALDH1A1 (aldehyde dehydrogenase 1 family member A1)
- ANOS1 (anosmin 1)
- ATP6V0E2 (ATPase H+ transporting V0 subunit e2)
- B3GNT1
- C1R (complement C1r)
- C1S (complement C1s)
- CALD1 (caldesmon 1)
- CAST (calpastatin)
- CCDC85B (coiled-coil domain containing 85B)
- CCNA2 (cyclin A2)
- CCNG1 (cyclin G1)
- CHRDL1 (chordin like 1)
- CNP (2',3'-cyclic nucleotide 3' phosphodiesterase)
- CXCL5 (C-X-C motif chemokine ligand 5)
- DCK (deoxycytidine kinase)
- DCN (decorin)
- DDX3Y (DEAD-box helicase 3 Y-linked)
- DEFB1 (defensin beta 1)
- DUSP22 (dual specificity phosphatase 22)
- ECI2 (enoyl-CoA delta isomerase 2)
- EIF1AY (eukaryotic translation initiation factor 1A Y-linked)
- EIF4B (eukaryotic translation initiation factor 4B)
- FABP5 (fatty acid binding protein 5)
- FASTKD5 (FASTK mitochondrial RNA regulator 5)
- FZD7 (frizzled class receptor 7)
- GAS1 (growth arrest specific 1)
- HAT1 (histone acetyltransferase 1)
- HMGN3 (high mobility group nucleosomal binding domain 3)
- HOXC6 (homeobox C6)
- HSPA1A (heat shock protein family A (Hsp70) member 1A)
- IFRD2 (interferon related developmental regulator 2)
- IGFBP3 (insulin like growth factor binding protein 3)
- KDM5D (lysine demethylase 5D)
- KIF20A (kinesin family member 20A)
- KLC1 (kinesin light chain 1)
- LAMC1 (laminin subunit gamma 1)
- LBR (lamin B receptor)
- LIG1 (DNA ligase 1)
- LMNB1 (lamin B1)
- LMO2 (LIM domain only 2)
- LUM (lumican)
- MARCKSL1 (MARCKS like 1)
- MCAM (melanoma cell adhesion molecule)
- MGST2 (microsomal glutathione S-transferase 2)
- MRPS30 (mitochondrial ribosomal protein S30)
- MYBPC1 (myosin binding protein C1)
- MYCBP (MYC binding protein)
- NPY (neuropeptide Y)
- NR2F1 (nuclear receptor subfamily 2 group F member 1)
- NUP210 (nucleoporin 210)
- NUP62 (nucleoporin 62)
- PBX1 (PBX homeobox 1)
- PCGF2 (polycomb group ring finger 2)
- PIR (pirin)
- PLK1 (polo like kinase 1)
- POLE2 (DNA polymerase epsilon 2, accessory subunit)
- PON2 (paraoxonase 2)
- PPID (peptidylprolyl isomerase D)
- PRDX6 (peroxiredoxin 6)
- PROM1 (prominin 1)
- PRSS23 (serine protease 23)
- PTGDS (prostaglandin D2 synthase)
- QDPR (quinoid dihydropteridine reductase)
- RAB4A (RAB4A, member RAS oncogene family)
- RBBP4 (RB binding protein 4, chromatin remodeling factor)
- RBM14 (RNA binding motif protein 14)
- RBP1 (retinol binding protein 1)
- RFC5 (replication factor C subunit 5)
- RHOBTB3 (Rho related BTB domain containing 3)
- RPA1 (replication protein A1)
- SAMM50 (SAMM50 sorting and assembly machinery component)
- SERPINF1 (serpin family F member 1)
- SKP2 (S-phase kinase associated protein 2)
- SORD (sorbitol dehydrogenase)
- SPTBN1 (spectrin beta, non-erythrocytic 1)
- STOM (stomatin)
- TAF15 (TATA-box binding protein associated factor 15)
- TARBP1 (tRNA guanosine 2 -O-methyltransferase TARBP1)
- TCN1 (transcobalamin 1)
- TENT5A (terminal nucleotidyltransferase 5A)
- TFPI (tissue factor pathway inhibitor)
- TGM2 (transglutaminase 2)
- TM4SF1 (transmembrane 4 L six family member 1)
- TMEM47 (transmembrane protein 47)
- TMPO (thymopoietin)
- TRIAP1 (TP53 regulated inhibitor of apoptosis 1)
- TSPAN8 (tetraspanin 8)
- UNG (uracil DNA glycosylase)
- VOPP1 (VOPP1 WW domain binding protein)
- XPO1 (exportin 1)
